SARS-BatSRBD_60Hour_23935999_GSE47961
Homo sapiens, Harmonizome dataset GEO Signatures of Differentially Expressed Genes for Viral Infections

Study: GSE47961
Link: http://www.ncbi.nlm.nih.gov/geo/query/acc.cgi?acc=GSE47961
Set type: virus perturbation
Association: gene-virus associations by differential expression of gene following viral infection
Measurement: gene expression by microarray

Increased expression (300):
CYP51A1, NOPCHAP1, DIMT1, EGR1, HES1, UBA3, MAB21L4, EIF2AK2, PDLIM5, PDP1, TMED7, FOS, TENT5A, VSNL1, NFKBIZ, LOC100507217, KANSL2, CCDC3, SSR3, IER2, MAPK1IP1L, NRF1, HS3ST1, CORO1C, DUSP1,
RC3H2, SRA1, TOMM22, LSM7, HSD17B7, PARP10, SGK1, CLCA4, DHX58, NR4A1, UBE2B, RFC2, DUSP5, CD47, ZFX, POLE4, TLK2, KIF18B, GNB1L, DTX3L, DHDH, BLZF1, CYB5B, SLC38A2, PRH1-PRR4,
GSTA4, CXCL2, DDX60L, CXCL3, TGM1, C9orf85, SFXN1, CXCL11, HNRNPK, DUSP13B, CLEC2B, MALSU1, BCL10, FAF2, SLC39A9, PDE6D, SNN, CYP2C18, SEMA6D, FXYD3, RPS18, ADIPOR2, DERL1, FHIT, CD55,
IL1RAP, POTEE, PDCD5, ZFAND2A, SKA2, COG3, PGRMC1, CSNK2A1, CCDC127, CEBPD, HSD17B3, GRAMD2B, CSTA, ID2, RPL12, SMG1, PHLDB2, NDUFA12, RNF7, TIMM29, PLK2, H3C4, PSME1, SDCCAG8, SOCS3,
DKK1, MCL1, CHMP1B, HCAR3, BORCS5, RASSF4, PIM3, MAST1, MTLN, SLC39A11, ALDH1A3, RPL13AP3, RGPD6, RPL29P2, TAP1, ZSCAN16, PSTPIP2, PMAIP1, RBM33, CYLD, FUBP1, DNAJC7, SLC25A37, ABCD3, ADAMTSL3,
EDEM1, SPRY1, PABIR1, VMP1, TMEM101, FAM89A, CASP5, TGFBR2, PARP14, TNK2, RAD1, FRMD6, RPSA, MRPL30, SOWAHC, TNFRSF9, FRK, GINS2, XAF1, TCN1, NR4A2, KDELR2, POFUT4, RAB5A, MRPL33,
AHR, GDAP1, CEACAM1, RIMS2, NDUFS6, EPSTI1, YRDC, IFITM1, SMAD1, GYG1, SLC44A3, GDI2, IER3, MRPL40, SPAG9, GNL3, SERPINB5, TOR1B, DGUOK, ZNF274, EXOSC7, SESN3, AGK, RNLS, RSAD2,
AVEN, GBP4, LCMT2, MKI67, PPP1R15B, DERL2, ZCCHC18, MTRNR2L2, RPL5, PSME4, HMGCS1, ZC3HAV1, C11ORF48, H1-5, HNRNPH1, EGR3, BMPR1A, LIPT2, SEC22B, H2AC12, HBEGF, HAS2, ZNF562, IFIT5, BATF2,
FBXO42, NF1, TRA2A, UQCRQ, ISG15, PHF11, OXSR1, RGCC, IFI6, MX1, CCNL1, EXD2, RPL37A, RND2, USP18, UCP3, PCDH9, IFIT1, CHMP4A, RHOF, GPX1, RPL23A, MTHFD1, ERVV-2, HAB1,
SERPINB1, IFI44L, IER3IP1, SLC12A6, SRSF6, PRKCA, FAM3C, RNF217, RUFY3, H2BC14, LIN7B, IL6ST, OSTF1, LAMP3, RAB9BP1, ZNF543, GH1, CXCL10, ATG7, TPT1, ANXA1, TSLP, CXCL9, BTN3A2, ITGB1BP2,
HNRNPA1, CMTM1, NSF, H2BC17, ASB7, SLITRK6, GDF15, IFI27L1, IRS2, VEGFA, MT2A, RBM48, KRT24, ADRB2, TP53I3, NDST2, LTB4R2, GUF1, TOR1A, POLR2H, H2BC10, TGM5, TRA2B, PIAS2, ZNRF2,
C1QTNF3, AEN, SMG8, ATF3, C1orf52, SLC6A14, POP5, PTP4A1, NRG1, ADAM9, PANK1, TMEM167A, CHI3L1, ZFP36, C16orf46, TNFSF10, SP110, GPR3, BCL2L14, FUOM, AP4E1, SLC25A25, FGFBP1, IFI44, ANKRD50

Decreased expression (300):
LOC221272, CHFR, HBB, FLCN, TBC1D1, NUAK1, AMFR, MARS1, IL10RB, TAF11, LOC642852, RTL6, BICD2, GLYATL1, DBT, CARINH, COQ6, HACD2, LRRC17, PALLD, FAM50B, COPA, ZFYVE26, TCEAL6, HLCS,
KIF1B, PUM1, NAA35, LRRC37BP1, RRAGA, NPEPL1, KANK1, MOB3B, SUSD6, C8orf33, TCEAL3, RHOQ, NEDD4L, CLTA, TMEM51, KLRG1, KIAA1549, KPNA3, RFWD3, CMTM4, DUSP16, DOCK8, SORL1, CASC3, PIK3CD,
AGBL5, NUCLEOLIN, UBE2H, PIGT, ANAPC5, WSB1, AP3D1, PGM1, WDR37, LOC100129917, UBAC1, LOC100287015, ARID3B, SLC1A4, PRMT5, DHODH, PKP2, FARS2, ZNF622, SLC17A5, SCRN1, UBE2A, SLF2, ENTPD4, TIPRL,
SRP68, DIDO1, CEP128, NSMCE3, DDAH2, RHBDD1, GNL3L, AOPEP, MAGI3, SEC63, APMAP, IGFBP2, FLNB, RAB34, TXNL4B, ZNF766, CKAP5, DCAF5, KPNA4, SLC9D1, NINL, MID1, SLC35E3, RNF32-DT, FARP1,
LOC727916, DCBLD2, SEC23B, SIAE, PARVA, CLIP1, METTL3, RAB5IF, TTPAL, FAABTP, TRIM33, TRO, FAM219B, TBL1XR1, NPEPPS, BRI3, MORC2, NEK6, ELAC2, OTUD3, GCC1, PHF8, SLC25A3, FKBP9, SCRIB,
ZNF436-AS1, MAPKAPK5-AS1, PLA2G7, ZNF827, WWC1, AGAP1, RPL23, SNHG7, KIF26B, LPIN1, BPTF, PRPF4, MYLIP, LOC100506473, ASAP2, MAPK14, C2, THOP1, LSG1, ZNF839, MARVELD3, RNF8, NBPF11, RAB7B, EIF1AD,
ZBED1, PABPC1, SLC20A1, RALGAPB, TCTN2, SEMA4F, TMT1A, STK11IP, BAG5, POLE3, ZNF800, SEC13, PAFAH2, KLHL27, NLRX1, USP43, MIER3, WDR1, MSRB3, ATP6V1A, ARLN, YIF1A, BRD7P3, GRN, HNRNPAB,
PTPN3, NTNG2, MBOAT2, CLEC16A, RPL32P3, ENTPD6, ATP5F1A, ENOX2, SHTN1, GALNT11, FN3KRP, GRK5, CDC16, TSEN34, LOH12CR2, KIAA1191, SLC16A14, RPS11, SCN2A, UNC13B, SETDB1, HBD, H3-3A, HSP90AB3P, STX7,
DCLK1, DPH2, WIPI2, ACAD8, ITSN1, C5AR1, GLIS3, TOR1AIP2, SIRPA, LOC220729, NHSL3, SUMF1, HS6ST1, GPR107, USP9X, RALBP1, RBM14, PDRG1, METTL2B, DENND5A, PADI2, ABCF2, RAB11FIP4, PITPNA, ZNF426,
SNUPN, CAND2, URB1, KLHL29, FOXL2, PRMT2, THRA, NANP, NDUFS2, LOC389906, SHBG, ASPHD2, ZNF326, LRBA, GINM1, NEDD9, BSND, GEMIN8, MAPKAP1, THNSL1, MRPL48, CLPP, ABHD6, HHAT, PTPN21,
PDGFA, CDC42BPA, RASSF1, NSUN2, PYCR2, SEPTIN6, LOC644656, DPYSL2, MARVELD1, KLHL24, MYO5A, KPNB1, KRT19, PTPN11, MYO5B, INTS6-AS1, EPCIP-AS1, DNAJC3, GTF3C4, EIF4H, TXNRD3, FMN1, SNX24, TSPOAP1, USP42,
IQCE, PTPRF, PLEKHB2, MED18, WWOX, LOC100133039, ALDH2, IL11, TEP1, CDK14, ESYT2, KIAA0753, DSG2, DGAT2, REST, TM7SF3, COLQ, COL4A6, NMB, ANKHD1, TTC39A, ZNF554, C4orf17, GAR1, NBPF3
